Organism: Homo sapiens
Source: Harmonizome dataset CM4AI KOLF21J CRISPRi Gene Perturbation Atlas
Set type: gene perturbation
Association: gene-gene perturbation associations by differential expression of gene A following perturbation of gene B
Measurement: gene expression by RNA-seq

Increased expression (245):
TMEM151A, BHLHE40, C3orf22, PTGER4, C1orf146, GLRA3, SPP2, RGPD4, FAM229A, DLX4, C8orf74, OC90, FAM86B2, OLFM4, PGBDF, PNMA5, ERN2, GJB5, GJB3, MUC5B, MTTP, ARHGAP30, APOA2, FAM90A1, MSC,
DLL4, SHH, LRRC61, PCDHGA11, PRSS22, PRSS21, RUMY1, FXYD3, WFDC13, ZC2HC1B, NFE2, CD36, ABRA, VPREB3, BOLA2, CYP4A22, MMP20, ATOH8, AVP, BMP5, NMUR2, SERTM1, SLC22A9, IL18R1, TDO2,
NWD2, ZNF804A, IRX5, CSNK2A2IP, PIRT, ASB9, BDKRB2, MYPN, GATA6, OSTN, SDR16C5, RNF183, LTB, LOC124900192, SBSN, IQCF1, TBC1D3B, OR56B2, REELD1, SAXO4, H2BK1, TEX13C, CFAP206, CFAP119, SPACA9,
SMIM38, CES4A, DUSP9, OR2L2, TLR1, HPR, GJA5, HRH4, UPK3B, COL20A1, SLC6A1, NPAP1, CHRNG, OR52H1, CABP4, ZEB2, GFRA3, NTRK2, NRN1, ZSWIM2, CCDC17, TMIE, PRB2, IL15RA, ACTL8,
ZNF436, TMEM229A, PVRIG, HHEX, SLC22A10, TM4SF1, TCEA3, CCDC27, LMOD2, KCNN4, IL19, SEC14L3, COL6A5, ZFP92, IGF2, ZNF843, LRRC15, MAB21L2, CALHM1, GOLGA6B, TTLL11, SLC13A5, NLRC3, GPR12, RSPH10B2,
C11orf96, CRTAC1, BPI, CYP26B1, TMEM61, PTPN22, PRR35, SH2D1A, CLEC1A, RIN1, KCNA7, PCDHAC1, MEIS1, CASQ2, CNGB1, GOLGA8J, GSDMA, CD27, PSG3, INCA1, KCNV1, ITGB7, SLC17A8, TF, NT5DC4,
PDCD1LG2, DEFA6, DLX3, PRSS38, OTOP2, RAD51AP2, OR51I2, PADI1, MAEL, TMEM132E, MMP12, GFI1B, FNDC9, ANGPTL3, PLA2G4E, ANGPTL5, ALAS2, RPA4, GAL3ST2, XCR1, ENDOU, MR1, ZBBX, TMEM45B, IL10RA,
KIF19, FOXP3, SPNS3, CD86, EPO, MEP1B, GCNT7, AOC2, ASAP3, PRPH2, GLDN, SMKR1, ZFP36, CARD14, DPYSL2, MVB12B, ZNF687, CDC42SE2, MTMR14, MAP7D2, SCPEP1, TRPC3, RAB26, CRIPT, AMDHD2,
YBX3, NSUN7, APPL2, CLDN12, SEC22C, ARHGAP6, ZDHHC11B, SEC31A, MTG1, PABIR2, SEH1L, SDF2L1, BCORL1, ADAMTSL1, SLC11A1, FOXRED2, RINL, PARL, SULT6B1, TMEM213, RNF166, MINDY4, MED7, GID8, TTN,
CHRNE, NCOR2, TRAF7, PSMC2, CCDC61, DACH1, ATRN, RAB1B, GPC5, SLC38A6, SERF1B, SLC4A5, DVL1, SCAF1, NCAPD3, LIG3, C9orf153, DPH5, ABAT, CLPX

Decreased expression (116):
- FYB2 (FYN binding protein 2)
- ABCA9 (ATP binding cassette subfamily A member 9)
- SGCG (sarcoglycan gamma)
- TPH1 (tryptophan hydroxylase 1)
- C16orf54 (chromosome 16 open reading frame 54)
- ICAM5 (intercellular adhesion molecule 5)
- SPDYE2B (speedy/RINGO cell cycle regulator family member E2B)
- PADI2 (peptidyl arginine deiminase 2)
- CRYGB (crystallin gamma B)
- CACNA2D4 (calcium voltage-gated channel auxiliary subunit alpha2delta 4)
- OR14A16 (olfactory receptor family 14 subfamily A member 16)
- CLPSL1 (colipase like 1)
- SLITRK3 (SLIT and NTRK like family member 3)
- ZNF470 (zinc finger protein 470)
- RGL4 (ral guanine nucleotide dissociation stimulator like 4)
- TRPV2 (transient receptor potential cation channel subfamily V member 2)
- CCNP (cyclin P)
- ADGRG3 (adhesion G protein-coupled receptor G3)
- GATA4 (GATA binding protein 4)
- CFAP52 (cilia and flagella associated protein 52)
- ARHGAP15 (Rho GTPase activating protein 15)
- NHLRC4 (NHL repeat containing 4)
- IDO2 (indoleamine 2,3-dioxygenase 2)
- IRF9 (interferon regulatory factor 9)
- TNS1-AS1 (TNS1 antisense RNA 1)
- TMEM229B (transmembrane protein 229B)
- AKAP14 (A-kinase anchoring protein 14)
- ZFP57 (ZFP57 zinc finger protein)
- SERPINE3 (serpin family E member 3)
- CPZ (carboxypeptidase Z)
- NCR3LG1 (natural killer cell cytotoxicity receptor 3 ligand 1)
- SYNE3 (spectrin repeat containing nuclear envelope family member 3)
- RSPH10B (radial spoke head 10 homolog B)
- MUC16 (mucin 16, cell surface associated)
- EXD1 (exonuclease 3'-5' domain containing 1)
- DCLK3 (doublecortin like kinase 3)
- FAM222A (family with sequence similarity 222 member A)
- TEX11 (testis expressed 11)
- RIBC2 (RIB43A domain with coiled-coils 2)
- VSTM1 (V-set and transmembrane domain containing 1)
- IGFBP5 (insulin like growth factor binding protein 5)
- NR1D1 (nuclear receptor subfamily 1 group D member 1)
- LSMEM1 (leucine rich single-pass membrane protein 1)
- MEIS2 (Meis homeobox 2)
- INPP1 (inositol polyphosphate-1-phosphatase)
- CDH26 (cadherin 26)
- CTBS (chitobiase)
- CDX4 (caudal type homeobox 4)
- SLC7A10 (solute carrier family 7 member 10)
- KCNH5 (potassium voltage-gated channel subfamily H member 5)
- MOB2 (MOB kinase activator 2)
- ASCC3 (activating signal cointegrator 1 complex subunit 3)
- PEX12 (peroxisomal biogenesis factor 12)
- BTG2 (BTG anti-proliferation factor 2)
- GCNA (germ cell nuclear acidic peptidase)
- QRFPR (pyroglutamylated RFamide peptide receptor)
- NRIP2 (nuclear receptor interacting protein 2)
- HYAL1 (hyaluronidase 1)
- SKAP2 (src kinase associated phosphoprotein 2)
- SPSB1 (splA/ryanodine receptor domain and SOCS box containing 1)
- SIRAL2 (SIR2 antiphage like 2)
- NTMT1 (N-terminal Xaa-Pro-Lys N-methyltransferase 1)
- AASDHPPT (aminoadipate-semialdehyde dehydrogenase-phosphopantetheinyl transferase)
- TNFSF12 (TNF superfamily member 12)
- ZNF284 (zinc finger protein 284)
- PTCHD4 (patched domain containing 4)
- ARMH4 (armadillo like helical domain containing 4)
- GPSM1 (G protein signaling modulator 1)
- MVP (major vault protein)
- DUSP11 (dual specificity phosphatase 11)
- LEMD2 (LEM domain nuclear envelope protein 2)
- OST4 (oligosaccharyltransferase complex subunit 4, non-catalytic)
- CPSF2 (cleavage and polyadenylation specific factor 2)
- MYO15B (myosin XVB)
- GARIN5A (golgi associated RAB2 interactor 5A)
- ANKEF1 (ankyrin repeat and EF-hand domain containing 1)
- MED31 (mediator complex subunit 31)
- MARCHF3 (membrane associated ring-CH-type finger 3)
- FMO4 (flavin containing dimethylaniline monoxygenase 4)
- RBFOX3 (RNA binding fox-1 homolog 3)
- CFAP70 (cilia and flagella associated protein 70)
- CRYAB (crystallin alpha B)
- C19orf84 (chromosome 19 open reading frame 84)
- CMTM8 (CKLF like MARVEL transmembrane domain containing 8)
- GNAQ (G protein subunit alpha q)
- GPSM2 (G protein signaling modulator 2)
- SRSF11 (serine and arginine rich splicing factor 11)
- HSPB8 (heat shock protein family B (small) member 8)
- PSD (pleckstrin and Sec7 domain containing)
- ATP1A2 (ATPase Na+/K+ transporting subunit alpha 2)
- PRSS51 (serine protease 51)
- TCL1B (TCL1 family AKT coactivator B)
- BACH2 (BACH transcriptional regulator 2)
- TGFB3 (transforming growth factor beta 3)
- MYO5B (myosin VB)
- ZSCAN2 (zinc finger and SCAN domain containing 2)
- ARL2 (ARF like GTPase 2)
- SLC38A1 (solute carrier family 38 member 1)
- TBC1D7-LOC100130357 (TBC1D7-LOC100130357 readthrough)
- CREB1 (cAMP responsive element binding protein 1)
- UNC119 (unc-119 lipid binding chaperone)
- METTL9 (methyltransferase 9, His-X-His N1(pi)-histidine)
- COQ9 (coenzyme Q9)
- LMBRD2 (LMBR1 domain containing 2)
- POLR3B (RNA polymerase III subunit B)
- MBLAC2 (metallo-beta-lactamase domain containing 2)
- DDX17 (DEAD-box helicase 17)
- PWWP3A (PWWP domain containing 3A, DNA repair factor)
- DDHD1 (DDHD domain containing 1)
- SLC18A2 (solute carrier family 18 member A2)
- H2BC10 (H2B clustered histone 10)
- JAK3 (Janus kinase 3)
- OGFOD2 (2-oxoglutarate and iron dependent oxygenase domain containing 2)
- ZNF469 (zinc finger protein 469)
- BIN3 (bridging integrator 3)
- UBE2R2 (ubiquitin conjugating enzyme E2 R2)

Gene list: WASF3
WAS protein family, member 3. This gene encodes a member of the Wiskott-Aldrich syndrome protein family. The gene product is a protein that forms a multiprotein complex that links receptor kinases and actin. Binding to actin occurs through a C-terminal verprolin homology domain in all family members. The multiprotein complex serves to tranduce signals that involve changes in cell shape, motility or function. A pseudogene of this gene have been defined on chromosome 6. Alternative splicing results in multiple transcript variants [provided by RefSeq, May 2014] (NCBI Entrez Gene Database, 10810)
